Organism: Homo sapiens
Source: Enrichr library LINCS L1000 Chem Pert
Set type: genes differentially expressed after treatment with a drug or compound
Resource: https://clue.io/

Up-regulated or higher (72):
MELK NRG1 MAP2K2 CCKBR EXOG MTMR7 NCR3 CLCN7 NPM3 CA12 ZSCAN16 ZYX ZSCAN12 KLK13 CHRDL1 AKR1C2 FBXL12 HSPH1 ADAM18 NREP DLEC1 BTF3P11 CTRB2 PATJ ZNHIT6
ATN1 CCNA2 CYP2A6 LIMK1 ZNF79 ARF3 COPS8 IGHM GTF2H3 PTPRC MEIS3P1 PAGR1 CNNM3 HNRNPA3 C1orf54 SLC66A2 BSPRY ZZEF1 ACKR4 DNAH3 ZNHIT2 ZNF787 NPY NPM1 ZNF586
APAF1 CCNA1 NBR1 PROS1 CORO1A AGO2 BMP15 COCH SSBP2 DYRK1B IGF2R TMEM97 IDH3B HELLS ZNF783 KRT12 ATAD2 ACTB ZNHIT3 BAX CDKN2A EDA

Down-regulated or lower (40):
- ATRAID (all-trans retinoic acid induced differentiation factor)
- CNOT4 (CCR4-NOT transcription complex subunit 4)
- CDC16 (cell division cycle 16)
- BHLHE40 (basic helix-loop-helix family member e40)
- CASKIN2 (CASK interacting protein 2)
- MDN1 (midasin AAA ATPase 1)
- AKR1C1 (aldo-keto reductase family 1 member C1)
- ATP6V0A4 (ATPase H+ transporting V0 subunit a4)
- CEP57 (centrosomal protein 57)
- XBP1 (X-box binding protein 1)
- RFX5 (regulatory factor X5)
- JPT2 (Jupiter microtubule associated homolog 2)
- JMJD6 (jumonji domain containing 6, arginine demethylase and lysine hydroxylase)
- FAM120A (family with sequence similarity 120 member A)
- SH3BP5 (SH3 domain binding protein 5)
- RPA3 (replication protein A3)
- ELAVL1 (ELAV like RNA binding protein 1)
- B3GALT1 (beta-1,3-galactosyltransferase 1)
- ZNF821 (zinc finger protein 821)
- FAM149B1 (family with sequence similarity 149 member B1)
- DMAC2L (distal membrane arm assembly component 2 like)
- NAV2 (neuron navigator 2)
- HR44
- ZNF232 (zinc finger protein 232)
- CCNH (cyclin H)
- TBP (TATA-box binding protein)
- HERC2P3 (HERC2 pseudogene 3)
- FUBP1 (far upstream element binding protein 1)
- ABHD17A (abhydrolase domain containing 17A, depalmitoylase)
- ATP6V0C (ATPase H+ transporting V0 subunit c)
- GPR137 (G protein-coupled receptor 137)
- KIF5C (kinesin family member 5C)
- CUL9 (cullin 9)
- SMNDC1 (survival motor neuron domain containing 1)
- DOCK6 (dedicator of cytokinesis 6)
- PCM1 (pericentriolar material 1)
- EIF4EBP1 (eukaryotic translation initiation factor 4E binding protein 1)
- ALX3 (ALX homeobox 3)
- NOLC1 (nucleolar and coiled-body phosphoprotein 1)
- DAXX (death domain associated protein)

Set: CPC012 HCC515 6H-BRD-K13810148-10.0
